# IP6K2

Organism: Homo sapiens
Source: Harmonizome dataset CM4AI KOLF21J CRISPRi Gene Perturbation Atlas
Set type: gene perturbation
Association: gene-gene perturbation associations by differential expression of gene A following perturbation of gene B
Measurement: gene expression by RNA-seq

inositol hexakisphosphate kinase 2. This gene encodes a protein that belongs to the inositol phosphokinase (IPK) family. This protein is likely responsible for the conversion of inositol hexakisphosphate (InsP6) to diphosphoinositol pentakisphosphate (InsP7/PP-InsP5). It may also convert 1,3,4,5,6-pentakisphosphate (InsP5) to PP-InsP4 and affect the growth suppressive and apoptotic activities of interferon-beta in some ovarian cancers. Alternative splicing results in multiple transcript variants encoding different isoforms. [provided by RefSeq, Jul 2008] (NCBI Entrez Gene Database, 51447)

Increased expression (253):
FCN3, MICAL2, MFAP4, SCN10A, SERF1A, PAQR6, DAW1, CA9, DNAJB7, TNFRSF1B, PCP4L1, PTGES, UTS2, HSF5, P2RX1, TAS1R1, SVOP, COX8C, KRT17, LRRD1, C17orf107, ZBTB16, CCDC17, C2orf78, PCDH20,
FANCD2OS, ZNF831, ABI3, HBEGF, SPMIP2, FGD2, DYDC1, SPHKAP, PCDHAC1, TES, MARCHF11, BTC, GPR55, RNF17, CDH5, ENPP7, VCX2, CELF6, CEMP1, CCR9, SPOCK2, PRSS41, PKD1L1, HIPK4, HBZ,
SLC37A2, SP8, AVP, LGALS4, CLEC14A, SPACA3, RAMP3, LHX6, COPG1, SPP2, OR2AG2, PAX9, SLC22A13, RAPSN, SIGLEC1, CCT2, DIRAS2, PBOV1, SFTPB, ARRDC2, EMCN, USH1G, GNGT2, ERVW-1, SPATS1,
TMOD4, ZNF726, AK5, DUSP9, FMOD, SLC2A2, ANO3, CCN3, BMAL1, SPATA46, TMSB15C, EXOC1L, ANKRD42-DT, LOC124903372, H4C14, MINDY4B, CPHXL, CBY2, DEFB131B, TEKTIP1, TMPRSS5, SMTNL1, F5, ANXA13, PCDHB16,
MAP1LC3C, LIPC, SLC22A16, SYCP1, P2RY2, PLVAP, XPNPEP2, SIX2, GOLGA7B, C1orf162, NHLRC4, LAMA3, ABCA9, HNF1A, GPR132, SAMD12, S100B, EXOC3L1, RASAL3, KCNT1, CFAP45, HRH4, OR56A3, SERINC4, SLC6A13,
CPA2, PSKH2, CCDC27, APBB1IP, PLEKHN1, IL40, DSC1, KISS1, PCDH17, GOLGA6A, EMX2, RSPRY1, CST4, SV2C, ADGRA2, BTNL2, AQP3, KRT222, ALDH3A1, FAM222A, NOX1, LCN2, PPP1R14D, EMILIN1, EPGN,
ZNF655, MEIS1, CASQ2, GAS2L2, FAM151A, WNT4, FKBP1C, ZNF835, BTG4, OR52N4, CFP, RBBP8NL, DCT, PRR35, ITGA8, TG, TF, KLF1, CDH17, PRTN3, F13B, AKR7A3, IFI35, TCAP, CFB,
HAMP, SCIN, PADI6, TGM4, TGM1, AGBL4, CIB4, BIN2, PGPEP1L, POTEF, AMER3, KCNK16, TCN1, FAM81B, EBI3, ISLR2, VPREB3, APOA5, NLRP3, CHRDL2, AHSG, FGF18, ACKR2, TWF2, MBOAT4,
GP1BA, PRSS54, EMP1, CCDC152, MYF6, GP1BB, STAB1, CLEC2L, PPIF, TICRR, SLIT2, INSIG1, SH2D7, PITPNB, ZNF141, DIS3L2, LPIN3, ANGPT1, TCOF1, ADAT2, PRSS36, EID1, CTNNB1, RNF138, COX11,
LGALS14, GCLC, COX19, MTX2, GALNT4, C19orf47, TBCCD1, MADD, CABLES2, GADD45A, LYRM2, PARD6B, DAP, PDGFRB, LMCD1, ADGRL4, SOX13, MKKS, MTHFR, COX6C, EIF2B4, DACT1, ALDH9A1, ECT2L, LRRC4B,
UBASH3B, ATF4, COMT

Decreased expression (123):
BUB1B-PAK6, CNTNAP1, WFDC3, CALCR, COQ6, NBPF26, SH2D4B, DGKG, C20orf203, HEATR9, IL1RAP, ELMO3, LYVE1, DENND6B, CD300A, TICAM2, ARHGEF15, LEFTY1, GCC2, DNAH1, GOLM1, ZNF664-RFLNA, DHX35, CLU, GPR162,
CMKLR2, ERFE, ACTMAP, SAMTOR, BORCS8, PELI3, MAGIX, UBE2QL1, RUNX3, DEPDC4, TMEM238, PEX12, ACHE, PCDHA4, SLC4A10, NECAB2, LINC02798, TAF1, GHDC, SYPL1, GAGE10, ADCY4, AVPI1, CPXM1, ACSBG2,
SNX30, RBM26, XK, CD52, C5orf22, P2RY11, PCDH12, CAGE1, GRIN3B, KDM7A, EMILIN3, ADAP2, CDH7, TWNK, ZFR2, ZBTB22, RPA1, PUM1, CC2D2A, AP3S2, CCDC8, PPIP5K2, CTDSPL, EIF3G, USF1,
PCNT, ANP32E, CSPG5, EFR3B, ARMC9, CLVS1, HTR2C, ADPRS, ZNF367, CELSR2, RLIM, ADSL, COLEC12, CMYA5, DNAAF3, SBK2, CRIP2, MYOF, EXOC6B, HCN4, ERV3-1-ZNF117, NR5A2, ZBTB7C, MB21D2, DIPK1B,
DTNA, KBTBD12, ERMAP, SLC4A1AP, CPT1A, ITGA9, MTIF2, SPEG, XPO5, PCDH1, WSB2, DLGAP1, FARSA, CSRNP3, INPPL1, DNAJC19, ACTR8, DOLK, BTN3A1, ARAP2, C19orf73, FBP1, IQCJ
